LJP005 HS578T 24H-PHA-665752-10
Homo sapiens, Enrichr library LINCS L1000 Chem Pert

Set type: genes differentially expressed after treatment with a drug or compound
Resource: https://clue.io/

Up-regulated or higher (75):
- A2M (alpha-2-macroglobulin)
- ACAT2 (acetyl-CoA acetyltransferase 2)
- AKAP13 (A-kinase anchoring protein 13)
- ANGPT1 (angiopoietin 1)
- APOD (apolipoprotein D)
- ASS1 (argininosuccinate synthase 1)
- BACE2 (beta-secretase 2)
- CA12 (carbonic anhydrase 12)
- CDKN1C (cyclin dependent kinase inhibitor 1C)
- CEBPD (CCAAT enhancer binding protein delta)
- CREG1 (cellular repressor of E1A stimulated genes 1)
- CYP51A1 (cytochrome P450 family 51 subfamily A member 1)
- DBI (diazepam binding inhibitor, acyl-CoA binding protein)
- DCN (decorin)
- DHCR24 (24-dehydrocholesterol reductase)
- DHCR7 (7-dehydrocholesterol reductase)
- EBP (EBP cholestenol delta-isomerase)
- EEF1A2 (eukaryotic translation elongation factor 1 alpha 2)
- ENPP2 (ectonucleotide pyrophosphatase/phosphodiesterase 2)
- ERG28 (ergosterol biosynthesis 28 homolog)
- FADS1 (fatty acid desaturase 1)
- FADS2 (fatty acid desaturase 2)
- FDFT1 (farnesyl-diphosphate farnesyltransferase 1)
- FDPS (farnesyl diphosphate synthase)
- FLRT3 (fibronectin leucine rich transmembrane protein 3)
- GLS (glutaminase)
- GPNMB (glycoprotein nmb)
- GSTA1 (glutathione S-transferase alpha 1)
- HMGCR (3-hydroxy-3-methylglutaryl-CoA reductase)
- HMOX1 (heme oxygenase 1)
- HOXA5 (homeobox A5)
- IDH1 (isocitrate dehydrogenase (NADP(+)) 1)
- IDI1 (isopentenyl-diphosphate delta isomerase 1)
- IL13RA1 (interleukin 13 receptor subunit alpha 1)
- INSIG1 (insulin induced gene 1)
- LDLR (low density lipoprotein receptor)
- LIPA (lipase A, lysosomal acid type)
- LSS (lanosterol synthase)
- LUM (lumican)
- LXN (latexin)
- MAF (MAF bZIP transcription factor)
- MAN1A1 (mannosidase alpha class 1A member 1)
- MAPK13 (mitogen-activated protein kinase 13)
- MBTPS1 (membrane bound transcription factor peptidase, site 1)
- MSMO1 (methylsterol monooxygenase 1)
- N4BP2L2 (NEDD4 binding protein 2 like 2)
- NEU1 (neuraminidase 1)
- PHYH (phytanoyl-CoA 2-hydroxylase)
- PIK3C2B (phosphatidylinositol-4-phosphate 3-kinase catalytic subunit type 2 beta)
- PLIN2 (perilipin 2)
- QPRT (quinolinate phosphoribosyltransferase)
- RNF128 (ring finger protein 128)
- RORA (RAR related orphan receptor A)
- RRAGC (Ras related GTP binding C)
- SCD (stearoyl-CoA desaturase)
- SELENOP (selenoprotein P)
- SEMA5A (semaphorin 5A)
- SFTPA2 (surfactant protein A2)
- SFTPB (surfactant protein B)
- SKAP2 (src kinase associated phosphoprotein 2)
- SLC5A3 (solute carrier family 5 member 3)
- SNAP25 (synaptosome associated protein 25)
- SORBS2 (sorbin and SH3 domain containing 2)
- SQLE (squalene epoxidase)
- STK10 (serine/threonine kinase 10)
- STMN2 (stathmin 2)
- TFPI (tissue factor pathway inhibitor)
- TGFBR3 (transforming growth factor beta receptor 3)
- TM7SF2 (transmembrane 7 superfamily member 2)
- TMEM97 (transmembrane protein 97)
- TMT1A (thiol methyltransferase 1A)
- TSC22D3 (TSC22 domain family member 3)
- VAT1 (vesicle amine transport 1)
- VCAN (versican)
- WIPI1 (WD repeat domain, phosphoinositide interacting 1)

Down-regulated or lower (46):
ANXA3, ATP1B1, BCHE, CCN2, CLDN3, COL4A6, EDN1, EFEMP1, EIF5A, F3, FABP5, FOXM1, GABRP, GBP1, GINS1, ID1, JUN, KLK10, KRT18, KRT5, MAFF, MICALL1, MYBL2, MYBPC1, MYCBP,
NCAPD2, NLRP2, NMU, PARP2, PDE4B, PTHLH, RFC3, RRM2, S100A2, S100A9, SERPINB2, SERPINE1, SLPI, SOX9, STMN1, SUV39H1, TGFB2, TNFRSF10B, TNFRSF12A, TUBB4B, UBE3B
